CPD001 MCF7 6H-amoxicillin crystalline-10.0
Homo sapiens, Enrichr library LINCS L1000 Chem Pert

Set type: genes differentially expressed after treatment with a drug or compound
Resource: https://clue.io/

Up-regulated or higher (19):
ADGRB1 BAHD1 BRD4 CACNB2 CASKIN2 CCNC CIB2 CLPP CRIM1 CROCC DHRS2 DLGAP4 DPT HMGN2 PIK3R4 RETREG2 SNX6 TLE1 XPO7

Down-regulated or lower (23):
ACAA2 ALDH7A1 ANGPT2 APLNR BMAL1 CD68 DDX31 GOLT1B IL16 INO80B IQGAP1 LAMA2 LAMP2 NOX4 OSBPL7 PCBD1 PGM5 PRAMEF11 TBC1D1 TM4SF1 TSR3 UCP3 ZNF407
